Organism: Homo sapiens
Source: Enrichr library HDSigDB Human 2021
Set type: gene signatures collected for Huntington's disease research
Resource: https://www.hdinhd.org/

Genes (23):
- ADGRG1 (adhesion G protein-coupled receptor G1)
- B2M (beta-2-microglobulin)
- CCRL2 (C-C motif chemokine receptor like 2)
- CD14 (CD14 molecule)
- CD83 (CD83 molecule)
- CSF1R (colony stimulating factor 1 receptor)
- CX3CR1 (C-X3-C motif chemokine receptor 1)
- FCER1G (Fc epsilon receptor Ig)
- FCGR2A (Fc gamma receptor IIa)
- FCGR2B (Fc gamma receptor IIb)
- FCGR2C (Fc gamma receptor IIc (gene/pseudogene))
- GPR183 (G protein-coupled receptor 183)
- ICAM1 (intercellular adhesion molecule 1)
- ITGAM (integrin subunit alpha M)
- LAG3 (lymphocyte activating 3)
- P2RY12 (purinergic receptor P2Y12)
- P2RY13 (purinergic receptor P2Y13)
- SIRPA (signal regulatory protein alpha)
- SIRPB1 (signal regulatory protein beta 1)
- SIRPG (signal regulatory protein gamma)
- TNFRSF12A (TNF receptor superfamily member 12A)
- TREM2 (triggering receptor expressed on myeloid cells 2)
- TYROBP (transmembrane immune signaling adaptor TYROBP)

Gene list: Transmembrane Receptors Encoding Genes Enriched In Microglia Cells PMID25186741
Study: PMID:25186741
